CPC006 HCC15 6H-BRD-K66792149-11.1
Homo sapiens, Enrichr library LINCS L1000 Chem Pert

Set type: genes differentially expressed after treatment with a drug or compound
Resource: https://clue.io/

Up-regulated or higher (120):
- ADRA1A (adrenoceptor alpha 1A)
- AKAP13 (A-kinase anchoring protein 13)
- APOE (apolipoprotein E)
- ARID4B (AT-rich interaction domain 4B)
- ARSD (arylsulfatase D)
- ASB4 (ankyrin repeat and SOCS box containing 4)
- ATP1B1 (ATPase Na+/K+ transporting subunit beta 1)
- ATP2C1 (ATPase secretory pathway Ca2+ transporting 1)
- BCL7C (BAF chromatin remodeling complex subunit BCL7C)
- BMP7 (bone morphogenetic protein 7)
- C11orf71 (chromosome 11 open reading frame 71)
- C5 (complement C5)
- CA12 (carbonic anhydrase 12)
- CA3 (carbonic anhydrase 3)
- CAPRIN1 (cell cycle associated protein 1)
- CASQ1 (calsequestrin 1)
- CDH3 (cadherin 3)
- CDK10 (cyclin dependent kinase 10)
- CEP57 (centrosomal protein 57)
- CEP76 (centrosomal protein 76)
- COPS7B (COP9 signalosome subunit 7B)
- DBH (dopamine beta-hydroxylase)
- DSN1 (DSN1 component of MIS12 kinetochore complex)
- ECEL1 (endothelin converting enzyme like 1)
- EPHB2 (EPH receptor B2)
- FBXO24 (F-box protein 24)
- FBXO9 (F-box protein 9)
- GCLC (glutamate-cysteine ligase catalytic subunit)
- HACL2 (2-hydroxyacyl-CoA lyase 2)
- HMGA2 (high mobility group AT-hook 2)
- HMX1 (H6 family homeobox 1)
- HNRNPA3 (heterogeneous nuclear ribonucleoprotein A3)
- HRC (histidine rich calcium binding protein)
- HUS1 (HUS1 checkpoint clamp component)
- IFT22 (intraflagellar transport 22)
- IL16 (interleukin 16)
- IL27RA (interleukin 27 receptor subunit alpha)
- INF2 (inverted formin 2)
- ING1 (inhibitor of growth family member 1)
- INO80B (INO80 complex subunit B)
- IPO9 (importin 9)
- ITCH (itchy E3 ubiquitin protein ligase)
- ITGB3 (integrin subunit beta 3)
- IVD (isovaleryl-CoA dehydrogenase)
- JPT2 (Jupiter microtubule associated homolog 2)
- KCND3 (potassium voltage-gated channel subfamily D member 3)
- KCNJ12 (potassium inwardly rectifying channel subfamily J member 12)
- KCNK5 (potassium two pore domain channel subfamily K member 5)
- LAMC3 (laminin subunit gamma 3)
- LAP3 (leucine aminopeptidase 3)
- LGALS8 (galectin 8)
- LHCGR (luteinizing hormone/choriogonadotropin receptor)
- LOC100508797
- MAP2K2 (mitogen-activated protein kinase kinase 2)
- MEIS3P1 (Meis homeobox 3 pseudogene 1)
- MPP3 (MAGUK p55 scaffold protein 3)
- MRM2 (mitochondrial rRNA methyltransferase 2)
- MSX1 (msh homeobox 1)
- MT1G (metallothionein 1G)
- MTMR7 (myotubularin related protein 7)
- NBR1 (NBR1 autophagy cargo receptor)
- NCR3 (natural cytotoxicity triggering receptor 3)
- NPAS2 (neuronal PAS domain protein 2)
- NPEPL1 (aminopeptidase like 1)
- NQO2 (N-ribosyldihydronicotinamide:quinone dehydrogenase 2)
- NR0B1 (nuclear receptor subfamily 0 group B member 1)
- NR0B2 (nuclear receptor subfamily 0 group B member 2)
- NR3C1 (nuclear receptor subfamily 3 group C member 1)
- NRG1 (neuregulin 1)
- NRXN2 (neurexin 2)
- OAT (ornithine aminotransferase)
- OGFRL1 (opioid growth factor receptor like 1)
- OGT (O-linked N-acetylglucosamine (GlcNAc) transferase)
- OR10J1 (olfactory receptor family 10 subfamily J member 1)
- OR7A5 (olfactory receptor family 7 subfamily A member 5)
- P2RY13 (purinergic receptor P2Y13)
- PBX1 (PBX homeobox 1)
- PDX1 (pancreatic and duodenal homeobox 1)
- PGGT1B (protein geranylgeranyltransferase type I subunit beta)
- PLP1 (proteolipid protein 1)
- PLPBP (pyridoxal phosphate binding protein)
- PLS3 (plastin 3)
- PLSCR2 (phospholipid scramblase 2)
- PLXNA1 (plexin A1)
- PMEPA1 (prostate transmembrane protein, androgen induced 1)
- PPFIBP2 (PPFIB scaffold protein 2)
- PPP1R14B (protein phosphatase 1 regulatory inhibitor subunit 14B)
- PRKCI (protein kinase C iota)
- PRKX (protein kinase cAMP-dependent X-linked catalytic subunit)
- PRPF18 (pre-mRNA processing factor 18)
- PRR14 (proline rich 14)
- PUS7L (pseudouridine synthase 7 like)
- REEP4 (receptor accessory protein 4)
- RNASEH2A (ribonuclease H2 subunit A)
- RNF167 (ring finger protein 167)
- RPA1 (replication protein A1)
- RPL18 (ribosomal protein L18)
- RREB1 (ras responsive element binding protein 1)
- SIKE1 (suppressor of IKBKE 1)
- SLC22A1 (solute carrier family 22 member 1)
- SLC29A1 (solute carrier family 29 member 1 (Augustine blood group))
- SLC30A10 (solute carrier family 30 member 10)
- SLC38A6 (solute carrier family 38 member 6)
- SLC3A2 (solute carrier family 3 member 2)
- SRC (SRC proto-oncogene, non-receptor tyrosine kinase)
- SSTR3 (somatostatin receptor 3)
- TADA3 (transcriptional adaptor 3)
- TAPBPL (TAP binding protein like)
- TCTN1 (tectonic family member 1)
- TG (thyroglobulin)
- TJAP1 (tight junction associated protein 1)
- TM4SF1 (transmembrane 4 L six family member 1)
- UBQLN2 (ubiquilin 2)
- UBR7 (ubiquitin protein ligase E3 component n-recognin 7)
- ULK2 (unc-51 like autophagy activating kinase 2)
- UTP14A (UTP14A small subunit processome component)
- VAMP1 (vesicle associated membrane protein 1)
- WNT7A (Wnt family member 7A)
- XK (X-linked Kx blood group antigen, Kell and VPS13A binding protein)
- ZWINT (ZW10 interacting kinetochore protein)

Down-regulated or lower (46):
ABCC6, ABCC8, ABCF3, ADCY2, ADRB3, ALDH6A1, AMIGO2, AP1M2, APOC4, ARHGAP35, ATF4, ATP6V0E1, BBX, BCKDK, BCL10, BHMT2, BMAL1, CASP2, CD47, CDH15, CENPS, CHL1, CHN2, CHRNG, CLN5,
CMKLR1, CSN1S1, CSN2, CSTF1, DDX27, DSP, EFNB1, ELAVL4, ELK4, EVA1B, FBRS, GREM2, GSTT1, NEDD4L, NTRK2, RAE1, RECK, SGCB, TOR1A, TSPAN3, WDR83OS
